Organism: Homo sapiens
Source: Enrichr library RNAseq Automatic GEO Signatures Human
Set type: genes differentially expressed between conditions of a GEO RNA-seq study

Up-regulated or higher (250):
MYO18A, PHF12, FGF23, PTPN11, VPS33B, RBM33, SLC35E2A, MKRN1, GPRIN3, HEATR5B, STAT6, EZR, MTOR, SYNE3, SMARCC2, SF3B3, CCAR1, INTS3, PRRC2A, LPAR4, GTF3C1, MDN1, PPAN, LTBP1, ATP1A1,
SF3A1, EIF3A, OGA, PHF8, PHC3, DROSHA, DIAPH1, KMT2D, PTCD2, OGFR, DOCK8, RLIM, DDX23, TRERF1, POLE, KDM4A, FAM120B, REST, FLNA, ASXL2, G3BP1, CABP5, GNS, KRI1, NUP98,
GOLGB1, AMPD2, CCAR2, MYO1G, ZNF460, C2CD5, ARAP1, LY75-CD302, KDM5C, MIDEAS, SLC4A2, PPM1B, PHRF1, FLNB, NLRP1, CEP120, MTRNR2L6, SIN3A, CKAP5, UBA1, INCENP, CD5, DENND4A, STX6, AHNAK,
SART1, FKBP8, ZNF217, TSPYL1, SNRNP70, FCHSD1, DYNC1H1, CYBA, ECE1, LCP2, DHX9, WDR7, PPP1R16B, PSG2, PRPF8, ARHGAP30, RIPOR1, ZKSCAN8, OR2C3, DCTN1, RBM12, SPOCK2, SMG1P3, PIK3CD, DPP9,
COPG1, CTNNB1, GON4L, FLII, VCL, SYNE2, MT-ND6, NBEAL2, ADAR, CHUK, ZNF592, MARCHF6, HSPA1A, ZC3H13, GPM6A, CORO7-PAM16, POLR2A, RPS2P5, SKIC2, HIPK3, ELF4, NONO, CRKL, GIGYF2, NUCB1,
DDX3X, DHX8, EP400, CAPRIN1, ARNT, NUMA1, MTRNR2L8, MED1, SAMHD1, COPB2, RTEL1, NOLC1, ELMO2, GBF1, MCL1, HSPA1B, MARF1, ZC3H4, PRP4K, CDC42SE1, S1PR1, FKBP15, LENG8, CDC25B, NEK4,
ZBTB33, STK10, HIVEP2, TXLNA, BIRC6, ANKHD1, ZFYVE1, RPS2, BTBD1, TRAC, ANO9, SF3B1, PRRC2C, VPS41, PPP2R5D, AP2B1, OGDH, RAB5A, FAM131B, IQSEC1, RGP1, PIKFYVE, SINHCAFP3, SEC23IP, CHD4,
PBXIP1, KAT6A, TBC1D20, BRD2, SND1, EIF2B5, SRRT, GPR174, HNRNPU, KMT2C, EHMT2, ACTN4, CDC73, VCPIP1, RNF40, NOP14, ADD1, MIA3, ARHGEF6, GLG1, EXOC8, SRCAP, JAK3, FNBP1, ACIN1,
TRRAP, DDX42, UBA7, TNIP1, AATF, PLEKHA2, PSD4, PLEC, COL6A3, TRIM44, ANP32E, PLCB2, DOCK2, TCP11L2, MTRNR2L10, SNRNP200, CCNK, CLPB, RGPD8, CASC3, KLHL11, TNIK, SEC16A, WAPL, SYT11,
TOMM70, VARS1, AKAP17A, CNOT1, COPA, SRRM2, MYH9, BMS1, UBR4, SPTAN1, DHX38, MAPKAP1, ESYT1, USF1, ACLY, ETS1, RP11-673C5.1, CD28, ARHGEF2, TAF15, CRACR2A, MAP4, RNF20, ERCC6, EIF4G1

Down-regulated or lower (250):
AC004057.1, AC004453.8, AC007899.3, AC007969.5, AC016739.2, ACTBP2, AKR7A2, ALKBH7, ANAPC11, APRT, ARF5, ATP5F1D, ATP5F1E, ATP5IF1, ATP5MG, ATP5MK, AURKAIP1, BBLN, BLOC1S1, C12orf57, C1QBP, CBX3, CCDC85B, CCND3, CHCHD10,
CHCHD2, CLPP, CMTM7, COMMD6, COX5A, COX5B, COX6A1, COX6A1P2, COX6B1, COX6C, COX7A2, COX7B, COX7C, COX8A, CRIP1, CTD-3035D6.1, CTD-3092A11.1, DDT, DUT, EBPL, EDF1, EEF1A1P5, EIF3F, ELOB, FAM174C,
FAU, FDX1, FIS1, FMC1, GNB2, GNG5, GRSF1, GTF3A, GUK1, HCG4P5, HINT1, HMGN1, IFI27, IFI44L, IFI6, IFITM1, IFNGR2, IMP3, IRF7, ISG15, ITM2B, JTB, LA16C-306E5.1, LAMTOR1, LIME1,
LRRC47, LSM2, LSM5, LSM7, LY6E, LYSMD2, MCUB, METTL26, MICOS10, MICOS13, MIF, MRPL20, MRPL4, MRPL41, MRPL53, MRPL57, MRPS21, MRPS34, MT-ND3, MTLN, MYL12A, MYL12B, NCBP2AS2, NDFIP1, NDUFA1,
NDUFA11, NDUFA13, NDUFA3, NDUFA7, NDUFAB1, NDUFAF3, NDUFAF8, NDUFB10, NDUFB11, NDUFB4, NDUFB7, NDUFC1, NDUFC2, NDUFS5, NDUFS7, NDUFS8, NHP2, NICOL1, NSA2, NT5C, OST4, OXLD1, PEX39, PGLS, PHB2,
PHPT1, PLEKHJ1, POLR2I, PPIA, PRELID1, PSMA7, PSMG4, PTMAP5, PTPMT1, PTPRCAP, RBIS, RCN2, RP11-146N23.1, RP11-220D10.1, RP11-234A1.1, RP11-36C20.1, RP11-401L13.4, RP11-408P14.1, RP11-436H11.1, RP11-709P2.1, RP11-864N7.2, RP11-889L3.1, RP11-92K2.2, RPL13, RPL13AP5,
RPL13P12, RPL14P1, RPL15, RPL18A, RPL21, RPL23, RPL23A, RPL24, RPL24P4, RPL26, RPL27, RPL27A, RPL28, RPL30, RPL31, RPL32, RPL34, RPL35, RPL35A, RPL35P5, RPL36, RPL36A, RPL37, RPL37A, RPL38,
RPL39, RPL41, RPL6P27, RPL7AP6, RPL9P8, RPLP1, RPLP2, RPS10, RPS12, RPS13, RPS14, RPS15, RPS15A, RPS15AP1, RPS15AP11, RPS15AP24, RPS15AP5, RPS16, RPS17, RPS18, RPS19, RPS19BP1, RPS21, RPS23, RPS24,
RPS25, RPS26, RPS27, RPS27A, RPS27L, RPS28, RPS29, RPS7, RPS7P1, RPSA2, RWDD1, S100A6, SEC61G, SELENOH, SERF2, SERP1, SIVA1, SLC25A6, SMIM19, SNHG32, SNRPD2, SNRPE, SNRPF, SOCS1, SPCS1,
STRADB, SUSD3, TBCA, TMA7, TMEM160, TMEM243, TMEM256, TMEM258, TMSB10, TMSB4X, TOMM7, TRAPPC5, TSTD1, UBA52, UBE2D2, UQCR10, UQCR11, UQCRB, UQCRFS1, UQCRH, UQCRQ, USP22, UXT, ZFP36L2, ZNF511

Set: Cd38 Daratumumab Refractory Erythematosus GSE153765 1
Study: GSE153765
